Signature: ANTI IGM
Species: Homo sapiens
Database: PTMsigDB
Category: sites that change under a treatment, curated by PhosphoSitePlus

Proteins with sites that go up (4):
- MAPK1 (mitogen-activated protein kinase 1): T185 up; Y187 up; PMID 15657177, 10542198, 17110082
- MAPK3 (mitogen-activated protein kinase 3): T202 up; Y204 up; PMID 15657177, 17110082, 10542198
- PLCG2 (phospholipase C gamma 2): Y1217 up; Y753 up; Y759 up; PMID 15184383, 15509800, 17239630, 11606584
- PRKD1 (protein kinase D1): S738 up; S742 up; PMID 16962287, 27127886
